GSE161295_4_v_5_cdk8_mouse
Mus musculus (genes given as human orthologs), Harmonizome dataset RummaGEO Gene Perturbation Signatures

shrna cdk8.1593 dmso replicate cell line e0771 knockdown cdk8 agent âx80x93 triple negative breast cancer vs shrna cdk8.1593 senexin b replicate cell line e0771 knockdown cdk8 agent âx80x93 triple negative breast cancer (RummaGEO, )

Study: GSE161295
Link: https://rummageo.com/term-search?q=GSE161295
Set type: gene perturbation
Association: gene-gene perturbation associations by differential expression of genes across RNA-seq samples from NCBI GEO
Measurement: gene expression by RNA-seq

Increased expression (25):
ACTA2, ANG, ANKS1B, CACNA1B, CNN2, COL9A1, COTL1, ENTPD2, GRB10, HSPA1A, LIMA1, MESP2, MYO18B, OPTC, PLK2, PLN, PPP1R16B, SGK1, SH3KBP1, TMEM156, TMOD2, TRIM47, TSPAN14, UPP2, WDR1

Decreased expression (11):
ABCA13, ASPHD2, DLEC1, HMGA1, ING5, KRT80, LDLRAD3, MEF2A, MYL7, PTHLH, SIAH3
